# CELF5

Organism: Homo sapiens
Source: Harmonizome dataset CM4AI KOLF21J CRISPRi Gene Perturbation Atlas
Set type: gene perturbation
Association: gene-gene perturbation associations by differential expression of gene A following perturbation of gene B
Measurement: gene expression by RNA-seq

CUGBP, Elav-like family member 5. This gene encodes a member of the the CELF/BRUNOL protein family, which contain two N-terminal RNA recognition motif (RRM) domains, one C-terminal RRM domain, and a divergent segment of 160-230 aa between the second and third RRM domains. Members of this protein family regulate pre-mRNA alternative splicing and may also be involved in mRNA editing and translation. Alternatively spliced transcript variants have been found for this gene. [provided by RefSeq, Jan 2012] (NCBI Entrez Gene Database, 60680)

Increased expression (338):
LRRTM2, TRIM72, SLC9C2, FAM221B, SUSD3, ASMT, ADAMTSL2, SFTPB, OXTR, ABCG5, PHYHIPL, CCDC30, LONRF2, S100A2, ADAD2, CC2D2B, GABRA1, EGFL6, ZEB2, ADRB2, PON1, SOX10, IQCJ, SH2D7, FCGBP,
DUSP19, PAX5, ARHGAP36, TUBB1, MUSK, LYST, LRRC61, NCCRP1, ZC2HC1B, CD3E, AREG, LCA5L, PASD1, MS4A12, LOXL4, CD101, NLRP7, GALNT5, ZNF396, IL17C, MEIOB, MAFA, HIGD1C, EBI3, B3GNT4,
ADH6, CAPS, SULT6B1, SPX, LDHC, CSNK2A3, FAM110D, TNFSF9, BLOC1S3, BTBD16, HRK, SOST, NKPD1, SPMIP10, FDXACB1, LDB3, HEY1, APOBEC3H, IGSF22, DOK2, OR52E5, IMPG2, ARMCX5-GPRASP2, HNF1B, DLK1,
ABHD11, BLNK, MCHR1, BGN, SPATS1, CIMAP2, SPATA31F3, ACP7, H2AC4, CLEC20A, GARIN6, CHCT1, TEKTIP1, CABCOCO1, CCDC198, CRYZL2P-SEC16B, PHETA1, H1-1, SPAG4, NR0B1, CACNG2, CCIN, SLC35D3, COX7A1, LTC4S,
CHADL, FGF23, FMNL1, SLC6A4, SLC6A1, ZNF503, USP26, AKAP14, MS4A4E, POMC, GDA, GATA2, OVOL1, CDKN2A, C1QL2, MIA, LEF1, AWAT1, TACSTD2, LRIT3, SLC22A25, CALCA, POLR2J2, TUBA3D, TNFSF13B,
SLC26A7, FAT2, IGFBP7, IGFBP3, TCEA3, F10, SMIM17, RIPPLY2, LY96, DNAH10, OPRK1, SCNN1D, CH25H, PDCL2, CCL25, OR4D1, TMEM31, KCNK7, PEX11G, VILL, CDH17, NTN5, ARHGEF37, LRP3, PIK3IP1,
HOPX, CCDC73, KLF5, PRM1, RUMY3, INHA, BAHCC1, AKNAD1, GABRR1, ILDR2, CHRNA4, CERKL, LYG2, ZDHHC11B, RSPH10B2, MSR1, BTNL9, AQP3, SLC9B1, CDHR2, GABRR2, TRAF3IP3, AGXT, TESK1, SLC5A5,
SLITRK2, PCSK2, MEIS2, FBLL1, PLGLB2, ANKRD31, PRAP1, SMPD3, LY6G5B, CNTF, CHST4, ANXA9, SIDT1, GSDMA, CHP2, NELL1, CCDC178, GOLGA8R, TMIGD3, SERPIND1, NGB, ZMYND15, DCT, KCTD19, LGALS12,
MFSD6L, KRT17, DPH7, CCDC88B, BOLL, IER5L, NAP1L5, TSPAN16, CLUL1, IGIP, LDLRAD2, SEL1L2, TMEM74B, C7orf78, GUCA1A, H3C1, SAMD8, GDF15, CTR9, KDF1, RDX, SLC19A2, WDPCP, GPR146, ADGRB1,
FRMD1, CHODL, KCNT1, RAB7B, SERHL2, SIN3B, RHBDL2, SPTLC2, FTL, GSTP1, ST3GAL5, GEM, SEPTIN4, STPG4, DYNLT5, CYB5R1, CORO1A, IL20RA, LONRF1, RSL24D1, GNGT1, PLA2G4C, TSEN2, METTL25B, DCTN1,
TLE2, OVCH1, LRFN4, NSUN5, BIRC2, DNAJC13, ZC3H10, ITGA9, PTPRM, THSD7B, SLC60A2, PLAAT3, IDO1, TRIM24, PHF23, INPP5D, JUND, PPP1R15B, APLP1, NTS, FGD3, CHMP4A, TAF6L, TUT1, ALKBH3,
ATN1, PPHLN1, ZNF561, HEXB, ARID3A, TPD52L2, UBLCP1, RIT1, SNX4, C12orf56, GTF2H5, MICB, RPL22, EIF1, AMOTL1, ARFGAP3, NAPA, POU6F2, USP53, TTF2, SMTN, PIM3, DTNA, SLC43A3, CCS,
AHCYL2, HM13, MXI1, WDR59, TANC2, LRRTM4, WRAP73, DUT, ACTR5, POLR2H, C5orf34, RUBCN, TRA2A, SLC35F2, CLTA, ZNF266, PDE7B, UBE2QL1, OR56A1, PMCH, RASA4B, CELF2, NIBAN3, PPP1CB, CNTLN,
BBS9, ANGPT2, RPL9, GABPB2, IL18, SCRG1, ESS2, ADGRL4, PIGZ, ABCB11, CPM, GCNT7, PSME2

Decreased expression (174):
NRN1L, CFAP69, RNF26, TMEM170B, ZSCAN25, TMEM144, SMAD7, ZNF284, COX11, MAP7D2, MYO1C, RTEL1, LINC02610, MRGPRF, OLFML2B, FJX1, PDGFB, LAT2, CRYM, BAZ1A, JADE1, HEG1, RIOX1, ADCY3, ZW10,
SMARCA4, FBXW7, C14orf93, MVP, PLD3, DLGAP5, ITPRIPL1, RHOF, MBD6, TERF1, PLA2G15, GALNT4, ETFRF1, ANKMY1, CNRIP1, MMP21, SPMIP4, ZBTB42, NRTN, SERPINF2, RGPD6, PPP1R9B, ADCK5, CFAP161, ALKAL1,
GRAMD1C, ALX3, MGAT4A, GOLGA6L10, PLN, CASKIN1, HSF2BP, SEMA3B, DSCAML1, ZC3H11A, MYO7A, CDH6, CDH9, TOR4A, ADGRE5, ODAD3, EFEMP2, MTCP1, KLHDC8A, IDI2, DOC2B, MLKL, GAL3ST4, PAQR9, CPN1,
CCDC177, EFHC2, MYCBPAP, PROK2, ART3, RAD54B, EIF3J, ATP2A1, CCNE2, GABPA, GPC4, TBCB, DCAF4, MAPRE2, TSPAN9, RBM6, ZNF280C, SLCO3A1, PLEKHO1, CCDC85C, ZIC3, XPNPEP3, ERGIC1, G3BP1, EFR3A,
BRD2, GRK4, LIPI, SP4, ARIH1, NCAM2, WDR49, PAN2, NECAP1, EMC9, ETV6, WDR90, RGP1, ATL1, WDR7, NDUFAF6, NSD2, PHC1, ARHGAP19, GPR160, PAIP2B, ALDH16A1, MED11, OPHN1, FAM117B,
GRIK2, AKAP8, METTL8, NAA16, KPNA3, HNRNPC, CTPS2, RPGRIP1L, SNAP29, SVBP, UNC13A, GZF1, WNK1, FILIP1, GEMIN2, RPS6KB2, SLC35F3, CUEDC2, MKS1, TRO, COL2A1, CSTPP1, SS18L1, DCUN1D1, PCTP,
GPR153, F8A1, ACBD7, PRKAR2A, SERBP1, NR2F6, MINDY4, POLR2D, EIF2AK2, RBM5, TRAPPC9, FKBP7, SESTD1, ARAF, MAF, ETV5, RPRD2, FRMD6, CHD6, JPT2, USF3, CIZ1, PURB, ABRAXAS1
